# CPC011 VCAP 24H-amlodipine base-10.0

Organism: Homo sapiens
Source: Enrichr library LINCS L1000 Chem Pert
Set type: genes differentially expressed after treatment with a drug or compound
Resource: https://clue.io/

Up-regulated or higher (44):
AAGAB, ADCYAP1, ADH5, AKR1C2, ALG12, APBA1, APOE, ATF7IP, ATN1, ATP2B1, ATRX, ATXN2L, B9D2, BRD3OS, C6orf47, CASP6, CCDC144A, CCR1, CDC14A, CDK2, CFH, CLEC16A, CLN8, CORO1A, CTBP2,
DCTD, DNMT3L, GCAT, GPR161, IDUA, IL17RC, JPT2, LSM14A, MARS1, ME2, MOG, NEU2, NOTCH1, PLS1, PROS1, PTPRB, TOX4, TRAPPC6A, WSB1

Down-regulated or lower (97):
ABHD2, ACTB, ACTN4, ACTR5, ADCY1, ADGRE3, ADM, ADRB2, AMD1, AMH, ANKRD2, ANKRD36BP2, AP2B1, APAF1, APPBP2, ARAP3, ARL1, ARMC8, ASB1, ATP2B2, ATP5MJ, ATP6V1D, BAD, CAPZB, CCNC,
CCZ1, CD320, CD47, CD7, CD86, CDKL5, CES3, CIAO3, CNOT4, COA1, COL4A6, COL8A1, CPLANE1, DBN1, DDX17, DEGS1, DENR, DHRS2, DSN1, DUSP3, EED, EFCAB14, EIF4A1, FAM215A, FERMT2,
FKBP1A, FOLH1, FRAT2, GABRG2, GATA3, GFI1B, GK, GPATCH3, GPX7, GRID2, GRK3, GTPBP4, H2AC8, HHEX, IKBKE, IL1B, IQGAP1, ITCH, KIFBP, LAGE3, LSR, MAPRE3, MYL9, NALF2, NR4A2,
OXCT1, PLXNA1, PPP1R13L, PSME2, PTK2B, RPL18, RRP12, SASH3, SLC22A1, SNCA, SPTAN1, SSTR3, STAT1, STAT5B, TCEA2, TFDP1, TGFBR2, TIMM17B, TRAM2, TRAPPC13, TRPM3, ZC2HC1C
